Organism: Homo sapiens
Source: Harmonizome dataset LINCS L1000 CMAP CRISPR Knockout Consensus Signatures
Set type: gene perturbation
Association: gene-gene associations by differential expression of gene A following perturbation of gene B
Measurement: gene expression by L1000 assay

Increased expression (250):
IFI27 XIC MX1 HSPA1A AHNAK2 G0S2 RGS5 GPRC5A THBS2 PLAAT3 CXCL14 SCGB2A1 KRT7 CYP4B1 DDX21 CST1 ZMAT3 CX3CR1 TFPI2 MGLL FN1 MVP TUBB2B VAMP1 ATF3
ASS1 SERPINA1 MSLN PHIP MXRA5 RET CDKN1A TAP1 C3 ISG15 SCGB2A2 CTSD BTG2 IER5 LEF1 LAMC2 SYBU APOD DST NVL MKNK2 SMC1A DNAJB2 PELI1 HSPB8
CXCL8 HMOX1 CYB5R2 NEBL RND3 INSR DKFZP586I1420 TNFRSF10B THBD CFB ADGRF5 MICAL1 ARHGAP29 TNS3 GABARAPL1 IFI44L TPPP3 EGFL6 INHBA CCND3 LAMB3 SCPEP1 AHR NNMT IRF7
MIR22HG RGS16 MAFB NPIPB3 HTRA1 LRRFIP1 FBXW12 DEGS1 NEFH SPON2 UCP2 ZNF91 CLIC5 NPEPL1 ACKR3 L1CAM KIF1A DAAM1 LRP4 ZFP36 TGFA SEMA5A LIMCH1 IRS2 VEGFA
PDZD2 NOTCH2NLA NCOR2 CRISPLD2 ZMYND8 ACSL1 CXADR CEBPB PLK2 LAMB1 MAST4 RUNX1 CD14 ITGB4 RFTN1 GAREM1 SAMD4A TCTA FAM50A PKD1P1 SLC18A1 DUSP4 ASPN HLA-DQA1 CNPY3
GAB2 PLXNA1 PLEKHA5 RRAGC MATN2 CSRP2 SLC2A1 LMCD1 PLA2G4C DOCK9 C5AR1 SCD5 PERP PXDN AMIGO2 ANOS1 MCM2 OAS3 KLF6 OPHN1 OXTR EHD3 OGDHL RBM34 OLFML2A
PLS3 SCNN1A LOXL2 CHST15 ADGRG2 STX1A LAMP3 TMEM63A BCAS1 EZR SWAP70 WARS1 BCL3 OSBPL3 RUFY2 ITGA3 LAMP5 ANKRD11 FLRT3 COL1A1 TMCC1 ABCA8 PLIN2 PODXL SYT17
MBL2 JMJD6 RNF128 ZNF160 GOLGA8H RETREG1 SLC20A1 KLK10 IGF2R USP9X GPX3 PCDH17 SEC62 AREG FBLN2 SLC39A8 TCF7 NPIPA1 CDH1 QPCT OPTN BMP4 DNAJC6 AZGP1 NAV2
GNAS POSTN BGN SEZ6L2 RRAD DYNC1H1 TUFT1 FHL2 NRXN3 TDO2 HAUS2 LGALS3BP KLC1 PAQR6 LAT2 ASAP2 FBXO2 SLC2A6 XAF1 MET KLF5 PTHLH SPRY4 PTK2B TRIM22
DENND3 TMEM255A REEP1 SAT1 LOC105375355 MTCH1 NOTCH3 RBMS1 INAVA ENTPD3 BHLHE41 PLOD3 KLHL24 PMEPA1 SQSTM1 S100A11 AMOTL2 HECA COL11A1 HTATIP2 LMO2 ITPRID2 AGAP1 BEX1 AEBP1

Decreased expression (250):
NUSAP1, RPA3, RPS4Y1, RPS5, RRS1, TMEM158, CSRP3, SKIC8, TGFBR2, ZDHHC6, SLC16A1, CCNA2, RANBP1, MAD2L1, DCK, DCXR, AKR7A2, AKR7A3, POLE2, EIF1AY, GATM, GINS2, TXNDC9, LYZ, CLCA1,
HMGB2, PLA2G4A, OLFM4, PRIM1, MAT2B, NPR3, IMPA2, PTTG1, CHPT1, CLEC10A, CNN1, DLGAP5, ODC1, ANPEP, NDUFB6, COMMD8, TSPAN6, AKR1B10, CHEK2, SUB1, IKBKE, C1QBP, PRKACB, PRMT1, REG3A,
RRM2, OIP5, SRSF1, CXCL12, TYMS, PSMB3, COMMD10, RAD23B, CKS2, LSM2, AGPAT5, EPHX2, CCNB2, NHERF1, PDE2A, NUP37, TMEM14B, SEC23A, TMEM106C, OXSM, SSR1, DAD1, EXOSC4, PCLAF, SDHAF3,
NUDT1, ACTG2, LMNB1, HS2ST1, PRDX4, COQ2, LTF, ASH2L, TCF21, TFPI, ELOVL6, CDK1, RACGAP1, EFEMP1, PRDX2, MRPS28, NSL1, KDM5D, CD209, MDFIC, CPVL, HPRT1, CAPZA2, BIRC5, COG5,
NDUFB5, RCN2, IL1R2, TMEM106B, SFRP1, GSTA1, STMN1, PDSS1, ADH5, SERPINE2, MYB, FHL1, SIRT3, PBK, ATF1, SI, HMMR, EIF4A3, SLC37A4, DPYD, RARRES1, SRGN, CDKN3, GALNT12, TMEM126B,
PPP3CB, DUT, RNASEH2A, CCT4, THYN1, USP1, SPTSSA, DLK1, CAPRIN1, MPO, UGT2A3, FST, TMEM38B, CPB1, NEK2, CCNE2, PPP2R3C, ECI2, PEX2, PAICS, ESD, NAT1, UBE2M, FGFR3, ERI2,
EAPP, SPC25, CD1C, CDC20, UQCRC2, CD48, B3GNT1, YEATS4, TAF15, IGF2BP3, ELP4, PTGES3, POLA2, SELENOF, TMEM168, TOMM22, ALDH1A2, DEFA6, GEMIN2, CPA3, TMEM14A, SVIL, RBX1, LGALS13, MRPL12,
ACADM, NDUFA5, ALDOA, CETN2, LBR, APEX1, TOP2A, UNG, CARHSP1, UQCRC1, TKTL1, FOXG1, DEFA5, PAN2, TRMT5, PGC, UBE2N, GMDS, SMAD5, ITGB3BP, COA3, ATRAID, HADHA, G3BP1, MRPL19,
RAD51, IMPACT, PPA2, ASB13, GPR88, VCAM1, SPINK4, ERLIN2, KIF11, ARMC1, VBP1, DUSP2, DES, PSMD10, AURKA, AIMP2, LMOD1, LPAR6, GYPC, HPGD, IQGAP2, BRCA1, FAM216A, ATP5F1C, RHOA,
TNFSF13B, ING2, CRLF1, GSTM3, ABHD10, AKAP7, EXTL2, ASF1B, TMEM187, LGALS2, ASF1A, PSMA4, CAPZB, NFE2L2, TFF1, KIF15, UQCR10, SNRNP40, PLA2G2A, MB, ACTB, GET1, PRPS2, CD52, LSM1

Set: LRRC37A2
leucine rich repeat containing 37 member A2 (NCBI Entrez Gene Database, 474170)
Link: https://ncbi.nlm.nih.gov/gene/474170
